Set: EMF-sumo1-12
Species: Homo sapiens
Database: Enrichr library LINCS L1000 Chem Pert Consensus Sigs
Set type: genes differentially expressed after treatment with a drug or compound
Resource: https://maayanlab.cloud/sigcom-lincs/#/Download

Up-regulated or higher (248):
ABCC4, ACTA2, ADA, ADGRF5, ADH5, AIM2, AIMP2, AK4, AKAP12, ALG6, AMD1, ANK2, ANP32E, ANXA6, AOC1, APIP, ARHGDIB, ATP8A1, B3GNT2, BAG2, BATF3, BDH2, BMP2, BST2, C1R,
C4BPA, CA12, CAMP, CAPRIN1, CASP2, CASP7, CCDC86, CCNA2, CCNE2, CD177, CD58, CD69, CDC20, CDC25A, CDH6, CDK1, CDK6, CFI, CHI3L1, CHP2, CHST12, CHST2, COL1A2, COL3A1, COL4A5,
COLEC12, COMMD8, COPS4, CROT, CST7, CXCL14, DCT, DEFA4, DICER1, DKK1, DLC1, DLGAP5, DLK1, DMD, DTX4, DUSP2, DYNLT1, EBI3, EEF1E1, EFEMP1, ENO1, EXOSC4, EXOSC7, EXT1, EXTL2,
FABP5, FAR2, FASTKD3, FASTKD5, FEN1, FGF9, FGFR3, FOLR1, FRZB, FSCN1, FSTL1, FZD1, G0S2, GALNT10, GBP1, GINS1, GLS, GRWD1, GTF2H4, GUCA2A, HCLS1, HDDC2, HMGN3, HNRNPL, HOPX,
HOXA10, HOXA11, HOXB7, HSPA8, IFI16, IFI27, IFI35, IFITM1, IFITM2, IFRD2, IGF2BP3, IGFBP4, IGSF3, ISOC1, ISOC2, ITFG1, KIF20A, KPNB1, KRT15, KRT19, LAIR2, LAMA4, LAMB1, LAP3, LEPR,
LGALS3BP, LIG1, LIMA1, LMNB1, LPCAT1, LTF, LY6D, LY6E, LY96, MAGEA3, MAGEA6, MAK16, MALL, MCM2, MCM6, MDK, MET, MGLL, MGP, MID1, MLLT11, MMP12, MN1, MRPL15, MRPL19,
MRPL3, MSANTD2, MSH6, MTX2, MXRA5, MYH11, NAE1, NCAPG, NEDD9, NEFH, NES, NLRP2, NT5DC2, NUP37, NUP62, NUTF2, NXT1, OPHN1, OXTR, P3H2, PAK1IP1, PCDH7, PCLAF, PCNA, PCP4,
PDE1A, PDHX, PDZK1, PEG10, PFDN4, PLAAT4, PLAC8, PLAGL2, PNMA2, PNO1, POLE2, PON2, POSTN, PRG2, PSMA3, PSMB3, PSMC2, PSMD14, PTGIS, PTPN7, PUDP, PUS7, RBM38, RBP1, RCAN1,
RCAN2, RCN1, RHOBTB3, RHOH, RPIA, RPP40, RRM1, RRM2, SAMSN1, SCD5, SELENOP, SKP2, SLC16A1, SLC25A13, SLC4A4, SLIRP, SLPI, SMAD7, SMYD3, SNRPB2, SNRPD1, SPINK5, SPRY2, SRGN, SSBP1,
STEAP3, SUB1, SUCLA2, SYNPO, TCEA2, TGM2, TIMM9, TMEM14A, TNFSF10, TNNC1, TOX, TP63, TYMS, UBE3B, UMPS, UXS1, VRK1, VTCN1, ZBTB20, ZEB1, ZNF512B, ZNF586, ZWINT

Down-regulated or lower (243):
AACS ACSL3 ADCY2 ADIRF ALDH6A1 ANG ANXA5 APOD AREG ARF1 ARF3 ARHGAP29 ARID4B ARID5B ATF4 ATP2B1 ATP6AP1 AVPI1 BEX1 BHLHE41 BRD2 BTG1 CAMLG CAST CCK
CCL20 CCNB1IP1 CD36 CD55 CDKN1B CEBPB CEMIP CETN2 CHN1 CHST1 CIB1 CLDN1 CLEC4A CLGN CLIC4 CLMN CNPY3 COL10A1 COL11A1 COL6A2 COL9A3 COPA CRAT CRIP2 CSF1R
CTSH CXCL5 CYP51A1 DDIT4 DGKA DHCR7 DOCK4 EEF1A2 EEF1D EGR1 EIF3D EIF4B EIF4G1 ELF3 ENC1 EPHA2 ESR1 ETNPPL FADS1 FBP1 FDFT1 FGF13 GAB2 GADD45B GDF15
GDI1 GEM GLUL GNS GOT1 GPRC5A GPRC5B GRB2 GRN GSN GSTT1 HDLBP HERPUD1 HMGCS1 HMOX1 HPCAL1 HPSE HSD17B7 HSPA6 IDI1 IDS IL7R INSIG1 INSR IRS1
JMJD1C KCNMA1 KCTD5 KIAA0513 KLF2 KLF6 KLHL24 LCN2 LDLR LDOC1 LRRC15 LRRFIP1 LTB LTBR LZTFL1 MAP7 MAPK1 MICA MLF1 MLF2 MMP1 MMP11 MMP3 MRPS16 MSMB
MSMO1 MT1F MT1G MT1M MT1X MTHFD2 NANS NAPA NAXD NBPF10 NDE1 NEBL NEU1 NPC1 NPIPA1 NPTX2 NPTXR NRGN NSDHL NUPR1 P4HB P4HTM PDE2A PDK4 PEA15
PER2 PHLDA1 PI4KA PID1 PIK3CD PIK3IP1 PITPNC1 PJA2 PLCB4 PLD3 PLPP3 PLSCR3 PRKCZ PRPS2 PSAP PSMD9 QPCT RAB11FIP1 RAB13 RABEP2 RAMP1 RAP1GAP2 RAPGEF4 RDH11 RELB
RGS10 RIPOR2 RND1 RNF167 RRAGD S100A8 S100P SAMHD1 SARAF SAT1 SCARB2 SCD SCNN1A SCYL3 SDC4 SDR39U1 SERF2 SERPINF1 SH3YL1 SLC12A2 SLC17A7 SLC19A2 SLC31A1 SLC38A1 SLC6A15
SLC7A11 SOX9 SPAG6 SPAG9 SPINK1 SPSB3 SQSTM1 SREBF1 SSR4 STATH STK10 STX1A TCN1 TEX10 TFF1 TGFBI THOC2 TIMP3 TLR2 TLR4 TM7SF2 TMBIM6 TNFRSF10B TOB1 TOM1L1
TOX3 TRPS1 TSC22D1 TSC22D3 TST TUFT1 TXNIP UBE2B UPK1A VCL VDAC1 VEGFA VIM WBP2 WIPI1 XBP1 ZFP36L2 ZNF331
